Organism: Homo sapiens
Source: Enrichr library RummaGEO DrugPerturbations 2025
Set type: genes differentially expressed after treatment with a drug or compound
Resource: https://rummageo.com/

Up-regulated or higher (745):
A4GALT, AADAC, ABCA1, ABCC5, ABCD4, ABCG8, ABI1, ACER3, ACOX2, ACP2, ACSL4, ACSL5, ACTR3, ADAM10, ADAM17, ADAM2, ADAM8, ADAMTSL4, ADGRG7, ADIPOR1, ADRB2, AEBP2, AGMO, AGO1, AKIRIN1,
AKT3, ALCAM, ALPP, AMFR, ANKRD33B, ANKRD44, ANO5, ANOS1, ANPEP, ANXA1, AP1S2, APBB1IP, APLP2, APOBEC3B, APOBEC3C, APOBR, APOD, APP, ARHGAP10, ARHGAP18, ARHGAP24, ARHGAP30, ARHGAP9, ARHGDIB, ARHGEF10,
ARHGEF3, ARID5B, ARIH1, ARL11, ARPC5, ARRDC3, ARSG, ASAP1, ASCC3, ATG5, ATOSB, ATP10B, ATP11A, ATP1B3, ATP2B1, ATP6AP2, ATP6V0A1, ATP6V0C, ATP6V0D2, ATP6V1A, ATP6V1H, ATP7A, ATP8B4, ATXN2L, AUTS2,
B3GALT5, B4GALT5, BCL2L1, BET1L, BEX3, BEX4, BHLHE41, BICD2, BIK, BLTP3B, BMP2, BNIP3L, BRD1, BTG1, C1D, C2CD2L, C3AR1, C6orf163, C6orf62, CA13, CAB39, CACNA1A, CACNG4, CADM1, CALM1,
CAMK1D, CAP1, CAPN12, CAPZA2, CCND2, CCNG1, CD177, CD200R1, CD24, CD7, CD74, CDADC1, CDC42, CDC50A, CDHR1, CDK14, CDK18, CDK19, CERT1, CFAP91, CFI, CHD8, CHFR, CHST3, CHST4,
CIC, CLCN4, CLCNKB, CLDN1, CLDN16, CLDN18, CLEC12A, CLEC18A, CLEC18B, CLEC18C, CLMP, CLTC, CNRIP1, CNTN5, COL23A1, COL9A2, CORIN, CORO1C, COX7B2, CPEB2, CPEB4, CPNE2, CPNE7, CRTAM, CSF2RB,
CTSA, CTSO, CTSS, CTTNBP2NL, CX3CL1, CXCL6, CXCR4, CXXC1, CYBB, CYFIP2, CYP2B6, CYP4X1, CYRIB, DAB2, DAB2IP, DAPK1, DAPL1, DAZ1, DAZ2, DAZ3, DAZ4, DAZL, DCUN1D3, DDHD1, DDX3Y,
DDX43, DDX5, DENND5A, DHRS3, DIAPH1, DLX4, DNAH12, DNM1, DNMT3A, DOCK10, DOCK11, DOCK2, DOCK4, DPEP1, DPEP2, DPEP3, DPYSL2, DRD2, DSG3, DUSP12, DYRK1A, EDA2R, EDN2, EHD4, EIF1AY,
EIF4G2, EIF4G3, ELAPOR2, ELF5, ELMO1, EMILIN2, EMSY, EN2, EPB41L2, EPC2, EPHX4, EREG, ESPNL, EXT1, EYA1, EYA4, F13A1, FABP6, FAM20C, FAM219A, FAM3D, FAM76B, FAM78A, FBXL2, FBXL3,
FBXL4, FBXL5, FBXO11, FBXO2, FBXW7, FCN1, FKBP15, FKBP1A, FLII, FLNA, FLRT2, FMNL2, FNBP1, FNDC3A, FRMPD3, FRRS1, FUT8, FUZ, FXYD2, FYB1, GAA, GAB2, GABRA1, GABRR1, GALC,
GALNT6, GAS7, GDA, GDAP2, GIPC2, GJB7, GLG1, GLIS3, GLTP, GNAI2, GNS, GOLGA8A, GOLGA8F, GPR132, GPR137B, GPR143, GPRC5B, GPRIN3, GPX8, GRAMD1B, GRAP, GRID1, GRID2, GRM1, GSDMA,
GSDMB, GSG1L, HACE1, HAL, HAPLN2, HBG1, HCN1, HECTD1, HEMGN, HEXA, HIF1A, HIP1, HIPK1, HIVEP3, HLA-G, HMCN2, HOOK3, HPGDS, HPSE, HS6ST1, HSF2, HTR2C, IBSP, IFFO2, IFI16,
IGF1R, IGF2BP2, IGFALS, IGFBP1, IGFBP6, IKZF1, IL2RB, IL3, IL7R, INPP5D, IPCEF1, IPO5, IQGAP1, IQGAP2, IRAK3, ITGA5, ITGAM, ITGB2, KANSL1, KAT2B, KAT7, KBTBD11, KCNJ12, KCNJ18, KCNJ5,
KDM5D, KDM6A, KIAA0930, KIF20B, KIF21B, KIF3C, KLF7, KLF9, KLHL14, KLHL3, KLHL6, KLK6, KLK8, KPNA3, KRT23, L3MBTL3, LAMP1, LAMP2, LAPTM5, LARGE1, LATS2, LCK, LCN2, LCN8, LGALS7B,
LHX5, LIF, LILRA2, LIPJ, LMBRD1, LMO2, LMTK1, LPAR6, LRG1, LRP12, LRRC8D, LSMEM1, LY75-CD302, LYN, LYZ, MAF, MAGEA3, MAGEC1, MAGEC2, MAGED4, MAGED4B, MAMDC4, MAML2, MAN1A1, MAN1C1,
MAP3K1, MAP3K3, MAP3K7, MAP4K4, MAP7D1, MARCHF1, MBNL1, MBNL2, MC4R, MCTP1, MEF2A, MELTF, MERTK, METTL21C, MFSD1, MGAM2, MGRN1, MITF, MMP27, MMP9, MOSMO, MRE11, MSLN, MSN, MSR1,
MTCL1, MTMR3, MTPN, MTSS1, MUC1, MUC12, MUC17, MXI1, MYADM, MYBPC3, MYCBP2, MYO1F, MYO5A, MYO7A, MYOF, N4BP2L1, NABP1, NALF1, NAMPT, NAV1, NAV3, NBDY, NCF1, NCKAP1L, NCOA7,
NCSTN, NDST2, NFKBIZ, NKAIN2, NKD2, NKPD1, NOD2, NPAS2, NPC1, NPEPPS, NPSR1, NPTN, NR2F1, NR3C1, NRCAM, NRP1, NRP2, NRXN3, NSD3, NUS1, NXF3, OBSL1, ODAD2, OGFRL1, OLR1,
OMG, ONECUT3, OR8B8, OR8H1, OSBPL11, OSBPL9, OSTM1, OTOGL, OTOS, OTUB2, P2RX7, P3H2, PALM2AKAP2, PARVG, PAX8, PAXBP1, PCCA, PCDH20, PCDHB11, PCDHB2, PCDHB8, PCDHGB2, PDE1B, PDE4B, PDE7B,
PEDS1, PELI1, PER1, PHACTR2, PHF12, PHF3, PIANP, PICALM, PID1, PIK3CG, PIK3R5, PIP4K2A, PITPNA, PITPNC1, PKD1L3, PLA1A, PLAGL1, PLD3, PLEK, PLEKHG7, PLEKHO2, PLIN2, PLXNC1, PLXND1, PMP2,
PNISR, PNPLA4, POPDC3, POU5F1B, PPEF1, PPP1R14D, PPP1R3D, PPP1R9A, PPP3CA, PPP3R1, PRB2, PREX1, PRKCB, PRKCG, PRKCH, PROK2, PRR29, PRSS33, PRSS41, PSCA, PSTPIP2, PTEN, PTPN12, PTPN20, PTPN7,
PTPRA, PTPRC, PTPRJ, PTPRT, PTPRU, PUM2, PXMP2, QKI, QPRT, R3HDM2, RAB14, RAB1A, RAB21, RAB31, RAB38, RAB6D, RAB7A, RAB7B, RAB8B, RAI14, RAP1B, RAP2C, RARB, RASA3, RASGEF1A,
RASGEF1B, RASSF10, RASSF2, RASSF3, RASSF4, RBM8A, RBMS1, RCBTB1, RCBTB2, RCVRN, RENBP, RGS1, RHOA, RIC1, RIC8A, RNASE6, RNF13, RNF146, RNF150, RNGTT, ROBO3, RORA, RPS4Y1, RRAGC, RRAGD,
RTN4, RUNX1, RUSC2, RXRA, SASH1, SCD5, SCG2, SCGB1D1, SCPEP1, SDCBP, SELENOP, SENP6, SERINC1, SESN1, SF3B1, SFTPA2, SGK1, SGMS1, SGPL1, SH3KBP1, SH3PXD2B, SH3TC2, SHC2, SIM2, SIRAL2,
SIRPA, SLC10A6, SLC11A1, SLC12A6, SLC16A10, SLC16A6, SLC23A1, SLC26A9, SLC28A2, SLC37A2, SLC38A1, SLC38A12, SLC38A6, SLC39A12, SLC49A4, SLC5A1, SLC6A12, SLC6A6, SLC8A1, SLC9A4, SMPDL3A, SNX10, SNX18, SNX20, SNX24,
SNX7, SON, SORBS3, SORCS3, SOS1, SOX14, SPAG16, SPAG9, SPATA6, SPATC1L, SPOP, SPTLC2, SPTSSA, SRGAP2, SRRM4, ST8SIA4, STAC2, STARD8, STING1, STYXL2, SULT1C4, SYNGR1, TAB2, TANC2, TAOK1,
TBC1D9, TBCEL, TCEAL9, TCF7L2, TENT4B, TFF2, THBS1, TLE4, TLN1, TLR2, TLR7, TLR8, TM4SF1, TM4SF4, TM6SF1, TMEM131L, TMEM150C, TMEM154, TMEM178B, TMEM74B, TMEM92, TMSB4Y, TMTC1, TNFAIP2, TNFRSF10C,
TNFRSF1B, TNFRSF6B, TNFSF12, TNR, TNRC6A, TNRC6C, TNS1, TOX3, TOX4, TPD52L1, TPP2, TPRG1, TRAPPC6B, TRIM71, TRIP12, TRPM5, TRPS1, TRPV2, TRPV4, TSC22D3, TSPAN32, TSPAN5, TTC7B, TULP4, UBD,
UCP2, UGT1A4, UGT1A6, UGT1A7, ULK2, USP25, USP4, UTY, VANGL2, VAT1, VAV1, VPS35, VSIG2, VWA2, VWCE, VWF, WBP4, WDFY3, WDR91, WFS1, WIPF1, WNK1, WNT6, XDH, XYLT2,
YPEL5, ZC3H11B, ZDHHC14, ZDHHC18, ZDHHC22, ZEB2, ZFHX3, ZFY, ZIM3, ZMIZ1, ZNF134, ZNF254, ZNF331, ZNF512, ZNF516, ZNF547, ZNF585B, ZNF608, ZNF875, ZNRF1

Down-regulated or lower (749):
FFAR4, MAP6D1, MRPL15, MCM10, TAF6, PPP1R7, SACK1D, INKA1, HSPA2, HTATSF1, SLC29A2, S100P, DNAAF5, REG4, SYTL1, GPX4, DNAJB7, SPINT2, LTK, PPP1R1B, GSTO2, TYW1B, LRFN3, PRR13, KIF2C,
ULBP2, CHCHD2, FRAT1, CENPF, ZDHHC2, DLL1, PWWP2B, RTL8A, SDHAF3, SLC2A4RG, CCDC107, TSPAN13, HOXD8, EEF1D, SLC25A6, VAX2, AGR3, ANKRD18B, CLRN3, UHRF1, TOP6BL, ARV1, TMEM54, POLM, NOLC1,
RPL12, MRPL23, CCND1, AP1M2, DNASE2, AGPAT2, ISG20, SGO1, COXFA4, SGO2, RBMX2, NDUFS8, GOLGA8O, DPP9, KDELR2, PEBP1, ZWINT, FOXA3, PLA2G4F, FDPS, H1-2, BTBD6, RPL35A, BSPRY, RPLP1,
PPDPF, CTDP1, FHL2, COQ8A, DUSP28, TDRD9, TM4SF5, CMTM8, PLEK2, SLC25A38, KIFC1, SPATS2L, RGS7, NHERF2, GUK1, PBK, RPL14, PLXDC2, MRPL37, PLA2G10, EIF3E, FOXP4, SSTR2, CREB3L4, ELL3,
MPC2, KRT20, RPL21, NTPCR, COX20, PHLDB3, TOMM6, ESRP1, NPDC1, PARM1, KCTD15, KLRC1, GPR160, KRABD3, FOLH1, NDUFB11, MYO3A, TOMM20, GAD1, SLC27A3, POTEF, CPT1A, ALDH1A3, MTERF4, MCM4,
RASA4B, ORM1, TNFRSF1A, BAIAP2L1, ACAA2, SMIM31, GSTT1, CTTN, LXN, NDUFB2, HIP1R, PPP1R35, TMEM220, DTL, MYO5B, LFNG, MICOS10-NBL1, LRP3, PPIA, GNG4, ZG16, RPL18, CD58, DYNC2I2, BCCIP,
DACH2, RPS24, RAB4A, ARX, CEP55, MGST3, RASGEF1C, LMNB2, STX10, UQCRFS1, LAPTM4B, COX6C, TAGLN, CNTNAP3B, KIF4A, MRPL21, RGS2, RADIL, IMPA2, CEACAM6, FABP2, ATP5IF1, CCNB1, FBXW5, LRRC75A,
SSR4, TXNL4A, PRR15, XRCC5, PDE9A, IDI1, CALML4, SULT2B1, SELENOW, IRF6, GPR153, TCP11, COL16A1, CASP4, RPLP0, PRSS3, GOLGA7B, PYDC1, PTF1A, FIBIN, RPS12, DNPEP, SLC1A4, PDCD6, GLO1,
KCNH6, KCNJ11, HOXA11, ANLN, GAPDH, DPCD, PHGR1, ARHGEF18, AP4M1, TLX3, TSPAN1, C2CD4B, MKI67, EMD, HLA-DRB1, RAB3D, HOXB8, SPINK4, RPL7, ADCK2, ENTPD8, NDUFB4, CENPA, RPL6, CNTNAP3C,
C1orf115, GPKOW, HOXD13, SPINK1, ZNF701, HOPX, CHLSN, UQCRH, LTBR, ANO1, HINT1, AQP3, PMF1-BGLAP, APOM, SKAP1, IMP4, CYB561, MYCL, LINGO2, LRRC14, RTKN2, PRXL2A, KCTD8, TMEM184A, MRPS35,
LAMB3, GATA4, HOXD11, BABAM1, DEGS1, MYL12B, FBXO5, GLRX2, TMEM18, TDP2, CD63, MAPK13, RAB27B, SLC35D3, HOXA9, PHLDA2, FRAT2, KLB, MRPL11, SAPCD2, FAM181B, RAD51AP1, KHDRBS3, PON3, IHH,
MRPL32, GMNN, FAM111B, ZNF625, DNA2, RNASE4, SCN1B, PXDN, ANXA13, RPS5, CPSF1, FAM120AOS, SRP9, MKKS, PAK4, LRWD1, HID1, GFUS, BHLHA15, SFMBT2, CEACAM5, RPL4, TSNARE1, MMP1, RBAK-RBAKDN,
ALDH1L1, SH3D19, RPS6KB2, EPHB4, ARRDC2, FRZB, MSMB, ATP2A3, CDC42EP5, RCC1L, RRP36, B4GALT2, RPS20, CYP27A1, PPA1, SYBU, VIL1, CD200, CD151, PITX1, GMPPB, FXYD5, H1-0, DNAJB2, MTHFD2,
RPL23, POLD4, TCEA3, GGCT, MISP3, TFF1, UCN3, CHRNA5, PCSK9, TRIM4, EFNA1, TOP2A, CNTNAP2, STAP2, RASD1, TRIM7, BCL2L13, NDUFV1, PDZK1, N4BP3, SACK1H, ACOT7, STX1A, FAM174B, MGST1,
RPS6, ANO7, IL17RB, SBDS, PMPCB, ALKBH4, PLAUR, STEAP1, PLGLB2, NSUN5, CDK1, P2RY4, PGPEP1L, ZNF524, TMEM176B, FFAR2, DPH3, MICB, MED11, COX17, SKA2, HIGD2A, SSTR5, GPAA1, IL10RB,
FAM162A, DECR1, DHRS7, RPL3, WARS1, KAZALD1, S100A11, PRC1, SMIM3, KCNB2, ARHGEF16, URAD, TINCR, TOMM7, MLPH, NT5DC2, ZFAND1, TNFRSF11B, ZACN, TTC39A, MRM2, NDUFA10, SLFN11, NUP62, CYB5A,
MICA, CLDN4, ABT1, KRT18, RRM2, DNAAF3, TMA7, RAP1GAP, HIGD1A, SKOR1, RPL15, GAS2L3, PIGH, AIDA, PSMG2, NDUFA1, KCNMA1, SERPINB5, MMP15, TMBIM1, SPDEF, ITM2A, SCRIB, KCNK10, HS3ST3A1,
RPS26, FN3K, C1orf210, ATP5PB, CYP51A1, RASD2, GFI1, POMZP3, CDCA7L, RPS16, ZNF394, COX19, HOXA10, DSCC1, PDCD2, CA8, NEURL1, SLC7A4, SLC10A3, TRIM11, PMVK, TRAPPC9, NAPSA, HOXB9, RPS2,
UGT2B15, RPSA, UGT2B17, PILRB, FAM32A, MCM7, TRIM15, CYP26C1, GSTK1, MYD88, DEGS2, ECHDC3, RBP4, GARS1, H2AZ2, FBP1, CHAF1A, CITED1, PRICKLE1, CLDN15, DLL4, EEF1G, ACOT13, UBXN6, GGT6,
PPP1R11, ASPN, TMEM109, RPL17-C18orf32, SPIRE2, CLCA2, CTNNAL1, ST6GALNAC2, MAP2K2, IL22RA1, TXNDC5, SLC67A1, CACNA2D2, DDR1, HOXD9, DHFR, PUSL1, LRP5, ELOVL2, TKT, AVPI1, COA1, NUSAP1, GPHRA, ROBO2,
ASRGL1, SMIM29, HOXB2, SGSM3, ZDHHC24, HES2, C11orf24, EXO1, IL17RC, TBL2, REPIN1, LHFPL3, CYCS, IER3, LYRM4, CRB3, PIMREG, OVOL2, CIB1, HSD11B2, UBE2T, PQBP1, SCNN1A, ADGRG1, RAB1B,
HOXD4, PLEKHJ1, TSPAN15, MST1R, RHBDD2, TMEM100, RPL7A, LRRN2, GALE, IGHMBP2, TNK1, MYH14, MFSD12, OSR2, MAP7, GSKIP, CCNB2, MYEOV, ICA1, MAGIX, HMSD, MND1, CABLES1, SGTA, GABBR2,
SLC52A2, RGS6, IL20RA, HEBP1, CDX1, PLAC8, ABHD14B, RBM34, AGR2, AKR7A3, LTAP1, NDUFB3, TMEM183A, IL17RE, SMIM7, CCDC60, SKA1, FADD, PCSK1, ZNHIT1, ESX1, BRAT1, RPL31, LAD1, TMEM14C,
RNLS, CACFD1, ZNF518B, CLCA1, KCNK2, YBX2, DNAJC9, FADS2, YAE1, MUS81, FIBCD1, DYRK4, OLFML1, DNAJC12, RPS28, PKP1, HPGD, CBX3, RPL39L, MVK, PCLAF, KEAP1, RPS8, C6orf47, VPS51,
DYNLT1, SLC50A1, EPCAM, CCDC3, HNRNPA1, SERPINB1, ACOT4, RAB41, CCNQ, GGPS1, GPA33, TMEM97, HES6, SMIM26, OSBPL6, TRIB3, ZFAND2A, CLDN7, EIF2AK1, PGAP4, TFB2M, C9orf78, FCGBP, NCR2, MAP7D2,
LGALS4, NSMCE2, AP5Z1, KCTD3, HPN, CCNB1IP1, BRS3, IL13RA1, SNAP29, IER2, RPS3A, P4HB, MS4A15, LTO1, GDPD3, RPL34, ATP5MF, TLE5, HEPACAM2, FAHD2B, CAPN10, MATN2, IER3IP1, NNAT, BCAS1,
AHCY, ASF1B, CAPN9, TMEM61, OCIAD2, ARMC10, CAPN5, LYSMD2, PDLIM1, KIF15, CTSD, KXD1, ZC3H3, DLGAP3, TOR1B, PPP6R3, SPTBN2, MYL12A, MAD2L1, MCMBP, B3GALT4, TPSG1, UBL4A, DBNDD2, BEST2,
RDH13, FOXA2, MYRIP, GUSB, TMBIM4, ZNF672, CDC25B, POLR2J, HOXD10, CHRNE, TMEM14A, SDR16C5, ASPHD2, KCNK3, KLK1, RPSA2, RPL41, CCNA2, EEF2, PTRHD1, IRAK1, SLC44A4, HRNR, RPL36A, PRRT1B,
NETO2, SMOC1, GSTO1, HEBP2, TAC4, HSBP1L1, RPL9, CAMK2N1, NUDT5, SERINC2, CAMSAP3, SACK1E, KIF11, WNT9A, CILP, SEC61B, NQO1, POLR2K, LEFTY1, ADI1, B3GNT3, COMT, ITM2C, LRFN2, PVR,
HOXA4, SLC22A1, SPCS1, SLC12A9, NEK2, OXTR, PSMC2, ADGRE5, NANOS3, R3HDM4, OTUD7A, RABL6, LRRC26, GPRC5C, NDUFS5, GFRA3, SYNGR4, LRFN4, TACSTD2, RPL32, GPR35, ATOH1, MRPS16, ASNS

Gene set: GSE236502 1 V 3 PACLITAXEL HUMAN
Study: GSE236502
